Set: CPC009 HCC515 6H-BRD-K28366633-10.0
Species: Homo sapiens
Database: Enrichr library LINCS L1000 Chem Pert
Set type: genes differentially expressed after treatment with a drug or compound
Resource: https://clue.io/

Up-regulated or higher (85):
- ACAA2 (acetyl-CoA acyltransferase 2)
- AKAP8L (A-kinase anchoring protein 8 like)
- AKAP9 (A-kinase anchoring protein 9)
- ALDOB (aldolase, fructose-bisphosphate B)
- AMZ2 (archaelysin family metallopeptidase 2)
- ANKRD12 (ankyrin repeat domain 12)
- AOX1 (aldehyde oxidase 1)
- APEH (acylaminoacyl-peptide hydrolase)
- ATG4B (autophagy related 4B cysteine peptidase)
- B3GALT1 (beta-1,3-galactosyltransferase 1)
- B9D2 (B9 domain containing 2)
- BCLAF1 (BCL2 associated transcription factor 1)
- BNC2 (basonuclin zinc finger protein 2)
- BSPRY (B-box and SPRY domain containing)
- C11ORF48
- CAPZA2 (capping actin protein of muscle Z-line subunit alpha 2)
- CCKAR (cholecystokinin A receptor)
- CD44 (CD44 molecule (IN blood group))
- CD81 (CD81 molecule)
- CDC40 (cell division cycle 40)
- CDHR1 (cadherin related family member 1)
- CEP97 (centrosomal protein 97)
- CHAF1B (chromatin assembly factor 1 subunit B)
- CLEC4M (C-type lectin domain family 4 member M)
- CLN3 (CLN3 lysosomal/endosomal transmembrane protein, battenin)
- CNGB3 (cyclic nucleotide gated channel subunit beta 3)
- COPZ2 (coat protein complex I subunit zeta 2)
- CRBN (cereblon)
- CREB1 (cAMP responsive element binding protein 1)
- CREBL2 (cAMP responsive element binding protein like 2)
- CYLD (CYLD lysine 63 deubiquitinase)
- DDX18 (DEAD-box helicase 18)
- DICER1 (dicer 1, ribonuclease III)
- DNAJC9 (DnaJ heat shock protein family (Hsp40) member C9)
- DVL1 (dishevelled segment polarity protein 1)
- DYNC1LI1 (dynein cytoplasmic 1 light intermediate chain 1)
- ELOC (elongin C)
- EP300 (EP300 lysine acetyltransferase)
- ERGIC3 (ERGIC and golgi 3)
- ERLIN1 (ER lipid raft associated 1)
- FABP5 (fatty acid binding protein 5)
- FNBP1 (formin binding protein 1)
- FOXC2 (forkhead box C2)
- GAPDH (glyceraldehyde-3-phosphate dehydrogenase)
- GJB3 (gap junction protein beta 3)
- GNAS (GNAS complex locus)
- GULP1 (GULP PTB domain containing engulfment adaptor 1)
- HEBP1 (heme binding protein 1)
- HLF (HLF transcription factor, PAR bZIP family member)
- HLTF (helicase like transcription factor)
- HNF4G (hepatocyte nuclear factor 4 gamma)
- HOMER2 (homer scaffold protein 2)
- HSP90B1 (heat shock protein 90 beta family member 1)
- HSPH1 (heat shock protein family H (Hsp110) member 1)
- IGHM (immunoglobulin heavy constant mu)
- JAK2 (Janus kinase 2)
- KLHL21 (kelch like family member 21)
- LOXL1 (lysyl oxidase like 1)
- LYRM1 (LYR motif containing 1)
- MELK (maternal embryonic leucine zipper kinase)
- MPC2 (mitochondrial pyruvate carrier 2)
- NOP16 (NOP16 nucleolar protein)
- NPC1 (NPC intracellular cholesterol transporter 1)
- NPR2 (natriuretic peptide receptor 2)
- NR0B1 (nuclear receptor subfamily 0 group B member 1)
- NREP (neuronal regeneration related protein)
- PHGDH (phosphoglycerate dehydrogenase)
- PKLR (pyruvate kinase L/R)
- POLD4 (DNA polymerase delta 4, accessory subunit)
- POLG2 (DNA polymerase gamma 2, accessory subunit)
- PTK2B (protein tyrosine kinase 2 beta)
- REG1CP (regenerating family member 1 gamma, pseudogene)
- REX1BD (required for excision 1-B domain containing)
- SH3BP5 (SH3 domain binding protein 5)
- SLC25A4 (solute carrier family 25 member 4)
- SMC1A (structural maintenance of chromosomes 1A)
- SOX11 (SRY-box transcription factor 11)
- SYNE2 (spectrin repeat containing nuclear envelope protein 2)
- SYNGR3 (synaptogyrin 3)
- TMEM258 (transmembrane protein 258)
- TOMM70 (translocase of outer mitochondrial membrane 70)
- UBE3B (ubiquitin protein ligase E3B)
- WASHC3 (WASH complex subunit 3)
- XYLB (xylulokinase)
- ZNF586 (zinc finger protein 586)

Down-regulated or lower (86):
IFRD1, GABBR2, ADAMTS7, PRKCI, KCNJ16, ATF7IP, ECPAS, EPS15L1, ISG20L2, FSD1, CEP57, VAMP2, MTMR7, COPS8, PIK3R4, BLOC1S1, ITFG1, CBFA2T2, LBP, DSN1, NCR3, CDK10, RRN3, RABEPK, ARHGEF18,
CCNH, ALDH1A2, KRAS, AREG, NTRK2, EYA2, ARID3B, FOXF1, BRD4, CUL4B, GCLC, PSMB1, COL4A3, ICOS, RASGRF1, ITCH, PTPRO, GFPT1, OR7C1, ARHGDIB, YRDC, HESX1, OGT, NPAS1, GNAI3,
DUSP7, CPSF7, CLN3, KIAA0319L, CXCR5, ATP6V0A1, ALOX5AP, ECEL1, ADGRE5, NPAS2, CDC42BPA, GFAP, COPS7B, CD33, CTTN, TAF6, HUWE1, KIR3DL1, COMMD4, SPAG7, USP22, DDX47, C1D, ID4, FERMT2,
ITPR1, DPYSL4, ACOT7, OXCT1, CALU, PPIG, CAPNS1, DTX2, BTF3P11, MAP2K2, ANAPC5
